Organism: Homo sapiens
Source: Enrichr library LINCS L1000 Chem Pert
Set type: genes differentially expressed after treatment with a drug or compound
Resource: https://clue.io/

Up-regulated or higher (164):
ABCA1, ABCC3, ABCG1, AGR2, AHNAK2, AKR1B10, AKR1C1, AKR1C2, ALDH3A1, ANKRD10, APOD, ARG2, ASPH, ATP9A, BACE2, BMP2, C1QB, CAPG, CCL8, CCNG2, CD44, CD55, CD58, CDC42BPA, CDK19,
CDKN1C, CEBPA, CFD, CLU, COL9A3, CRIP1, CSGALNACT1, CST1, CSTB, CTSA, CTSB, CTSL, DCLK1, DDIT3, DNAJB2, DNAJB9, DOCK9, DSG2, DST, DUSP1, DUSP3, DUSP5, EPS8, ERBB3, EZR,
FAM50A, FGG, GABARAPL1, GCNT3, GNB5, GOLGA8A, GOLM1, GPX2, GSN, H2BC4, HBP1, HERC6, HERPUD1, HLA-E, HMOX1, HTATIP2, IDS, IFI27, IFI44L, IFI6, IRF9, ISG15, ISG20, KCNK1, KLHL24,
KRT18, KYNU, LAMA3, LAMB3, LAMC2, LCN2, LHFPL2, LPP, LYZ, MAP1B, MAP1LC3B, MET, MGLL, MLPH, MMP7, MSLN, MTUS1, MUC5B, MVP, MX2, MXI1, NBPF10, NFKBIA, NMRK1, NPC1,
NPC2, NPDC1, NPIPA1, NUPR1, OAS1, OPTN, P2RX4, P4HA2, PAX8, PDGFA, PERP, PKD1P1, PLAC8, PLPP2, PNMA2, POLD4, PRKCZ, PROM1, PRSS8, RAB4A, RABAC1, RALGDS, RAP1GAP, RB1CC1, RETREG1,
RETREG2, RIOK3, RNMT, RRAGC, S100P, SAT1, SEL1L3, SERPINB1, SFN, SLC39A14, SLC7A11, SLPI, SMAD2, SMAD3, SOD2, SOX4, SPP1, SPTLC2, SQSTM1, STX1A, STXBP1, SYT17, TGM2, TM4SF1, TNIP1,
TOX3, TPP1, TRIB1, TSPAN1, TTC39A, TXN, TXNRD1, UCP2, UGDH, USP6NL, VAMP8, WDR45, WIF1, WIPI1

Down-regulated or lower (217):
NEIL3, CXCL12, RNASEH2A, RAD51AP1, RARRES2, PSMC3, TMEM109, FEN1, HMMR, PPP1R3C, TIMELESS, CALD1, HJURP, TPX2, SPC25, ANPEP, RANBP1, SAP30, MSH2, DUT, POLD1, SUV39H1, CDC45, CCNA2, BRCA1,
CDC7, HPRT1, HAT1, HADH, CENPA, CDK2, COL3A1, TRIP13, FANCI, PLK1, VRK1, SHCBP1, MAD2L1, TRMT5, CKS2, PLK4, CDC20, CKS1B, KIF4A, MYCBP, ADD3, FANCG, ACTA2, TYRP1, TK1,
LBR, ZWINT, MAL, MCM10, PRC1, SMC4, RRM2, DCXR, MELK, BBOX1, NCAPH, EFEMP1, ENC1, H2AX, FAH, HELLS, MCM5, KIF20A, GBA3, TTK, WT1, ATAD2, ESPL1, MEIS2, AP2S1,
LIG1, NR2F2, TOP2A, BUB1, CDCA8, LOXL1, GGCT, EGR2, PCLAF, KIF11, SIVA1, TMEM97, ASPM, PARP2, THY1, PCNA, NAT1, DHFR, PBK, EXO1, UBE2S, DUSP2, CENPN, CHEK2, MYBL1,
BIRC5, C7, HLTF, GINS2, CCNF, ASF1B, YKT6, MCM3, CDC25A, POLA2, MCM7, TCF21, PDSS1, F2R, NCAPG2, PDGFRA, ALDOB, DTL, STMN1, COL5A1, ANP32E, MFAP4, SMARCE1, TMT1A, DSCC1,
MCM6, RFC3, FAM111A, TOR3A, KIF15, MSH6, GATA2, THBS1, CDCA4, FOXM1, DPYD, NDC80, CDK1, NCAPD3, TYMS, DNAJC9, SMC1A, SPAG5, RAD51, CTNNAL1, DBF4, FST, MCAM, NEK2, COL1A2,
RACGAP1, CDCA3, GTSE1, AURKA, SPDL1, CDH11, RFC4, MYLK, NUSAP1, PHGDH, CPE, LMNB1, PTGDS, UBE2C, KIF18B, CDC6, RRM1, SKP2, TMEM47, USP1, RGS4, DLGAP5, PTTG1, TMPO, MCM2,
PRIM1, CDT1, NCAPG, MCM4, POLE2, CEP55, SFRP1, EBP, NUDT1, CSRP2, UNG, SPARC, POLR3K, BANF1, FKBP5, ENPP2, CDKN3, TACC3, CCNB2, MKI67, CHEK1, CENPU, H4C3, PXDN, EZH2,
ORC6, KCTD12, TFRC, GUCY1A1, HMGB2, MYBL2, OIP5, CCN1, GINS1, POLD2, PXMP2, H2AZ2, CHAF1A, LSM3, OLFM4, HSPB1, GJA1

Set: LJP006 HT29 24H-GSK-2126458-10
